Organism: Homo sapiens
Source: Harmonizome dataset GEO Signatures of Differentially Expressed Genes for Viral Infections
Set type: virus perturbation
Association: gene-virus associations by differential expression of gene following viral infection
Measurement: gene expression by microarray

Increased expression (300):
TEX12, DNAJB11, CAPZA2, CAMK2D, OCA2, KIF15, IL2RB, SPCS2, SNF8, PTH2R, NIPA2, SAMD9L, GABRB3, ACSM2A, CSMD1, PDC, LRRC4, PCDH15, TCOF1, GPR37, ISG15, SHISA5, ADAR, GPR139, CDKN2D,
PLEKHM2, AFG3L2, ADAMTS6, KPNA1, GPA33, CDC123, IFI35, ACOD1, SATB2, C16orf78, TMEM202, GPR142, CDH8, USP38, MYL10, IFITM3, LIN28B, GABRA1, PPARD, UBE2S, DCLRE1C, SLITRK2, SLFN13, CRISP2, UNC80,
LARS1, OR5T2, FOXP3, OFCC1, NTM, CNTNAP4, CGAS, PRSS2, CHRNA1, IFNAR2, PSMA7, OR8J3, ZNF112, NLRP4, CDH12, OGFR, PLEK2, PALM3, TNFRSF1B, LHX2, DISC1, OR4L1, SOCS6, EDDM3B, RBBP8,
CALB1, PDILT, TIGD4, FNTB, IMPG1, GPR6, YIPF6, IRGC, PAX2, DBF4, NANOS2, A4GNT, LIM2, SEC23B, SLC30A3, EP300, PARP9, GPHB5, PIP, GPR107, OR52B6, AIFM3, MGAT4C, USP18, SAMD7,
GMEB2, SPRY3, CAPN9, YJU2, ALPK1, PRRT3, LRRC39, FOXN2, SDR9C7, NMI, AARS1, TYR, OR2T4, ABCB5, NPFFR2, IFIT1, HAND1, ANKAR, BORCS7, B3GNT5, POU3F3, ARHGAP40, MCPH1, USP4, BHLHE40,
CHRNA7, CALML5, FSCN1, GATA4, PSMB10, TNFRSF8, EPHB2, IRF7, OR52W1, DNAJC22, PNMA3, ENTPD1, UBE2D1, FBXL15, C1orf146, BMAL1, IL22, GDF11, MTM1, MARK4, ABRAXAS2, OR8D4, GAD2, PLIN2, LOC102723545,
TEX13B, ADAP1, MATN1, SPMIP2, CAVIN3, SPRR3, TMEM190, OR51B6, STAT2, SAMD3, CCL4, CCDC7, ONECUT2, SULT2A1, NT5C1B, NT5C3A, MOG, GPR35, CLOCK, LRP1B, MED7, OR6C6, HSD17B2, SALL3, CRX,
PSMC2, ACER3, CCL1, OR5AK2, ASCL4, TAAR2, KCNQ4, POMT2, SLC46A2, LSM12, KBTBD12, IL1RAPL2, CLN8, ATF6, TRIM17, CDH10, NDST3, ZNF558, SRXN1, FNDC8, MYD88, BAX, TBP, LRRC61, DRD1,
CACNG3, TPO, TOR1AIP1, CCDC18, UTS2, HLA-DRA, MAPK11, LEPROTL1, SLC25A12, ZNF804B, SLC25A20, CHRNB4, CAMKK2, SCN8A, HAS1, PSMD3, OR7D4, GJA3, MACROH2A1, NSG1, RIGI, TEX13A, AIPL1, RAD51AP2, BUD13,
MYH15, CDC42SE1, SSR3, SLC34A3, VRK2, GPR171, C5orf63, LRRC7, ATRIP, CD69, SOX30, SOCS4, SLC33A1, PAX4, TMEM131, LGALS3BP, CLEC4E, TREX1, CYP1A2, PLA2G7, TMEM171, IRF9, ASCC2, UTP3, DDX60,
ARMH2, STAT3, NF1, OR10G2, TCEAL7, FGF16, SLC39A1, NR2E3, GLIS3, PDCD10, LAMP2, CENATAC, SYT4, DNAJC16, OR10J5, TAFA2, GRIA4, CATSPERQ, SMARCC1, TRIM25, RSAD2, CACNA1E, CYP7A1, DDX3Y, DHX58,
ZIC1, CCND2, HOXD1, ANKRD28, WNT8A, KLK3, BORA, FUT1, DUOXA1, INTS12, RTP4, ATP2B3, NUDT22, SPTLC2, HESX1, ENTHD1, CNNM1, GOSR2, CYB5R2, PAK5, SLC35F4, MAS1, IL9R, CUL1, EMILIN1

Decreased expression (300):
DAB1, EML5, PCSK1, CLASP2, XK, MAP4K5, ZSCAN30, FUT9, ZNF664, ADGRV1, NFE2L3, PXDN, RHBDL1, QSER1, EPHA5, ATF7, LRBA, C11orf87, NANOS1, TPPP2, ZNF780A, ADAM29, FTO, ZNF385B, FZD10,
RPGRIP1, NOL4, ZNF519, PKD2L2, PTPDC1, CHN1, GSG1L, CPN1, B3GAT2, SCN1A, CFAP210, ADRB3, PIAS2, SLC17A1, SERPINB4, ADAM22, NKX2-2, ZDHHC8, OR5D18, USP47, FOXE1, OGFOD1, CSTL1, ASB15, RAB3GAP1,
TAFA5, FLRT1, FAT3, UBQLN2, CAPRIN2, TRPM3, GOLGB1, CALB2, HNRNPH1, GRIA2, SLC60A1, SSPOP, ERCC5, POU3F4, GABRA4, FOXD1, AMOT, ECRG4, SRR, DMRT3, NEK9, BTN1A1, SLC16A14, KRTAP26-1, PRSS53,
L3MBTL4, HCRTR2, PABPC4L, UGT2A3, CASKIN1, C9orf85, CLDN6, SEPTIN2, MMEL1, CDADC1, NHSL1, GIGYF1, PCYT1B, UBE2H, LMNTD1, EXOC6B, ZNF267, THOC7, KCNA5, SH3GL2, HOXC10, SVOP, MSX2, ADD2, DGKB,
TACR3, TDRD5, C8A, CDX1, ZHX2, PHF2, RAB23, CNTN6, NOVA1, SARM1, MAP3K2, GABRA2, OR2AG2, DYNC2H1, HS3ST1, PPM1A, DNAI7, LIN52, NEGR1, GADL1, ANKRD6, F2, MAPK8, AOPEP, ULK2,
ATXN1L, EVC2, MON2, PRICKLE3, PAG1, SMO, CAPS2, SEZ6, VDAC1, OR52E2, IGSF10, GALNTL6, LOC100506944, KCTD16, GPRASP1, FER1L5, SH3BP5L, MYO16, CCDC3, KIRREL3, C19orf81, SLC22A2, COX7A2L, MYF5, RBM11,
TH, LDHC, COL20A1, GPR149, ARID3B, EXOC6, NRXN1, MKRN2, ZFP62, ISLR2, ABCC8, PTPRN2, ADGRA1, BTBD8, TMC3, MORN4, ABCA12, KCNJ1, ARHGAP28, LAMC3, PHYHIPL, CFAP20DC, LIN7C, OR6C1, CD207,
ARR3, OR4D5, EPM2AIP1, CD59, CACNG5, SLC30A7, DSG1, N4BP2, FBXL21P, HEG1, CRPPA, CXXC4, ISL1, RET, SLC24A2, CDC20B, EPDR1, GPR173, DKK3, CDH2, ATP13A3, VEPH1, CSNK1G3, MKS1, C10orf120,
OR4D1, LRIT1, CYB5D1, UBR1, NR3C2, ADRA2C, RPRD2, SCAI, SLC30A9, ATP6V1B1, RGS9BP, EBF1, ERICH6B, ZNF451, PLXDC2, IQSEC3, CLDN16, VWC2, HNF1A, NUDT7, OCM, WDPCP, TDRD9, MACF1, SPATS1,
SLC5A12, UNC5A, FAM135A, GLB1L3, PPFIA1, NAP1L2, SETD7, HNRNPR, FOXG1, CLEC4G, PTPN13, ENPP2, PAN3, IMP3, TYW3, GSX2, ATP8A2, EDARADD, C1QTNF3, HDAC10, BHLHE23, LVRN, ATP10B, HSPA12A, TSPYL5,
MBTD1, SHPRH, CHRNA2, PUDP, PDCD4, OR8U3, ANGPT4, KLHL4, PAX1, TBCK, PPP1R3G, TXNDC8, BTNL9, CERT1, OR4N5, ABL1, SLIT2, LRRC4C, SVIL, PANK1, HOXA10, GNA14, DSG4, FAM181A, MEIOC,
TEKT3, CABS1, FKBP3, RNF38, PHTF2, FRS2, B3GAT1, KLHL7, ING1, ABCF3, BFSP2, BRD10, SLC38A11, CSN2, ASZ1, MIB1, ACP4, ZIC3, SLC44A5, OR51B4, PRSS42P, RNF14, PGM5, OR56A5, SLC12A3

Gene set: A-Vietnam-1203_CIP048_RG3-2004(H5N1)PB1-F2del_4day-MOI-10^4_None_GSE44441
Study: GSE44441
Link: http://www.ncbi.nlm.nih.gov/geo/query/acc.cgi?acc=GSE44441
